Organism: Homo sapiens
Source: Enrichr library LINCS L1000 Chem Pert Consensus Sigs
Set type: genes differentially expressed after treatment with a drug or compound
Resource: https://maayanlab.cloud/sigcom-lincs/#/Download

Up-regulated or higher (246):
ABCC4, AGTR1, AK4, AKAP12, ALCAM, AP1S2, ARHGDIA, ARHGDIB, ASAP1, ASPH, ATF5, AUTS2, BASP1, BCAT1, BHLHE41, BOP1, CA12, CACNA1D, CAMK2N1, CANX, CASP2, CAST, CBR3, CD320, CD44,
CD74, CD93, CDC42EP4, CEACAM1, CENPU, CEP170, CFAP298, CFB, CHL1, CHMP6, CHN1, CHPT1, CKAP4, COL1A2, COL3A1, COL6A1, COL6A2, COL6A3, COXFA4L2, CSGALNACT1, CST6, CST7, CTSG, CXCL1, CXCL14,
CXCL5, CXCL6, CYBB, DAXX, DCT, DEFA5, DEFA6, DIRAS3, DMTF1, DPEP1, DST, DTX4, DUOX2, DUSP4, DUSP6, ECPAS, EDNRB, EEF1E1, EGLN3, EGR3, EIF2S3, EIF5A, ELANE, ELK3, ENPEP,
EPHA3, EPHA4, EPHB2, ERG, FABP7, FASN, FCGBP, FCN1, FERMT2, FGFR2, FGFR3, FNDC3B, FOSL1, FPGS, FXYD5, FZD6, GALC, GALNT7, GATA3, GBP1, GDF15, GEM, GIMAP4, GJA1, GNG12,
GPM6A, GPM6B, GRIA2, GSTO1, HEY1, HGF, HLA-DRA, HMGA1, HNRNPL, HP, HSP90AA1, HSPD1, IDE, IKBKE, IL15RA, INPP4B, ITGA6, KANK1, KHDRBS3, LIF, LMNB1, LMO2, LMO4, LOXL2, LRIG1,
LRP4, LTF, LUM, LY75, MAN1C1, MAP4K4, MARCKSL1, MCAM, MCL1, MCUB, MLPH, MME, MMP12, MMP9, MPO, MYOF, NBN, NDC1, NELL2, NFE2L3, NKG7, NMI, NPAS2, NPY1R, NRN1,
NT5E, NTRK2, NTS, OLFM4, PAICS, PCGF2, PCSK1, PDE4B, PDE4D, PFKFB3, PFKL, PFN2, PHF11, PHLDA1, PHLDA2, PKIA, PLAT, PLBD1, PLOD2, PMEL, PMEPA1, PODXL, POU5F1B, PRMT1, PSAT1,
PSD3, PSMD14, PTCH1, PTK2, RAB15, RARRES1, RBMS1, RCN1, REG1B, REG3A, RGS2, RGS5, RNF167, RPL10, RUFY3, S100A12, S100A7, S100A8, S100A9, SCARA3, SCGB2A2, SCUBE2, SEMA3C, SEMA4C, SEMA5A,
SERPINA1, SLC25A12, SLC25A37, SLC39A8, SLC5A6, SLC75A1, SLCO1B3, SMAD3, SNRPF, SORL1, SOX9, SPARCL1, SPOCK1, SPRY2, SPRY4, SRC, SRGN, SRM, STC1, STXBP2, SULF1, TBL1XR1, TBX3, TCIM, TCL1A,
TCN1, TFF1, TMEM204, TMEM45A, TNC, TNFRSF21, TPBG, TRH, TRIB2, TYR, TYRP1, UGT2B28, VDAC1, WWTR1, XBP1, XRCC5, ZEB1, ZIC1, ZNF43, ZNF586, ZYX

Down-regulated or lower (242):
MELK HERPUD1 NPC2 NDFIP1 EDN1 ANXA4 SQLE NXF3 PPP1R15A CEACAM5 DEPTOR PDCD6 ZSWIM8 RLF IFRD2 ZNF165 HLA-DQA1 COASY BTBD3 FXYD3 PLEKHM1 EIF1AY KLF10 IRS2 REEP1
PRDX2 PRSS8 TRAPPC4 COL4A3 TXNIP PDGFC SFTPD HTRA1 ADCY9 ARHGEF3 TNNT1 LEPR TCAF1 KRT19 TMEM255A GAS6 IDI1 CNOT4 TPP1 NEK7 PEG10 FST OSER1 ARL6IP1 STX3
S100A14 SULT1A1 WASHC5 TUFT1 RNF141 ERG28 SSR4 MSLN PDK2 RAB9A SNX1 ADK NDUFV1 TOB1 ERBB2 FEZ1 WASF1 MXI1 FAU TSPAN7 BEX1 S100PBP TIMP3 TAX1BP3 S100A4
PPIC FKBP1B TMSB15A BAD HPSE MX2 SDC4 NUPR1 CCDC92 CCDC28A ANGPT1 ALDH1A1 DHRS2 GNAS GPX4 PHACTR2 IFI44L SGCE DGKA SURF1 AUH CDKN1B NHERF1 XYLT1 CHIC2
FZD2 ABHD4 CCNG2 PPM1D PALLD TBL1X HMG20B KLK5 ALB FBLN2 MVP WDR45 SPINT2 RASA4 CITED2 SFTPA2 IMPA2 MGST3 ATP1A2 MYL6 SLC6A15 SERF2 DPM3 SYNC GUK1
PERP CLEC3B SELENOW MEIS1 IFT20 CYB5R1 SPINK2 CD46 CXCL10 MUC1 CDIPT HMGCS1 TCEAL2 TIMM17B FOLR1 NDUFB11 AKR1C2 FHL1 IFI6 OSBPL1A VPS4B MX1 EXPH5 NPR3 MEOX2
SLC15A2 MAPK13 TRMT112 EIF1 WASL ADH1B EGFL6 MAP1LC3B MS4A6A SIX1 DLK1 FAM117A POLR2L STAM DIPK1A DSP ST6GALNAC5 RYR1 MYL12B ALDH6A1 AKR1C1 GSTP1 RPS4Y1 SLC6A14 MDH1
PPP1CA GSTM3 FBXO11 IFI27 RIN3 SKP2 RETREG3 ITGAE OPTN TMT1A KDELR3 PTGS2 ADIPOR2 HSPB8 TRAPPC6A TSC22D3 IER5 KLF5 ACOT9 GAS1 OSR2 TST CTSA ISG15 FOXN3
SPATA20 HPGDS FOXO4 RNF13 CCDC51 AREG PVALB ITM2B CDK19 CPM COBL AVPI1 PRKCB HOPX OPN3 CES2 FTH1 AKR1C3 VCL PEG3 TM7SF2 IFIT1 DCTN3 CEACAM6 MYL9
TNS1 PHYH UQCR11 CD52 FDFT1 WDTC1 DCAF10 GLO1 AKR7A2 GSTA1 FNBP1 MAGEA12 ASS1 MFAP5 GPX3 NPTN PXMP2

Gene set: OSI-930
